Experiment: VAX2 KO MOUSE GSE19626 CREEDSID GENE 2367 DOWN
Species: Mus musculus (genes given as human orthologs)
Database: ChEA3 benchmark signatures
Content: genes that go down after a single transcription factor is knocked out, knocked down or overexpressed (GEO study)

Genes (222):
DNAH1, TUBB6, ESM1, CLEC14A, PLAG1, VNN1, OCIAD1, FOSL2, KLHL2, FAM107B, AHRR, SCGB3A2, LPAR2, POU2AF1, MALL, LCORL, HSPA1B, ERAS, ST7, FETUB, HOXB9, HOXB7, TINAG, PSMA1, CCN5,
IKBIP, CALHM5, SOCS4, MX2, KERA, SNX29, CD14, THEM4, IRGM, COL13A1, RNF144B, COLEC12, NUP153, RSPO2, MBNL3, HIC1, AGT, TCF23, DNAH8, KRT13, CEL, BUB1, TEAD1, RAB30, CD27,
SCN7A, FGF23, EFNA5, ALPK3, F3, SYNPO2, PRSS3, GEM, SLC19A3, COLQ, HMGN5, SRGAP3, ANKRD12, H2BP2, ZCCHC10, FAM13C, MTO1, SLC5A8, CDK6, REL, NR1D1, HCAR2, TRH, KRTAP16-1, KLK4,
TMEM242, TRAM2, GALNT3, RGS17, BTNL10P, CYLC1, FHL2, YIPF7, CDON, KCNMB1, SLC41A2, SERPINB8, DSC1, PLA2G2D, PKHD1, PRKG1, KLF4, FMN1, CLDN11, NGF, CELA3B, MYF6, SP1, SLC2A2, SORD,
EQTN, PCDH8, LIG3, SERPINB9, LIN9, IRF4, CUZD1, PTPRC, TACR3, HCRT, SCEL, CPLX3, HACD1, SEBOX, RFX3, SEMA6D, GNAT2, NCOA3, ANXA13, IKZF2, NLRX1, PRKCG, FA2H, PAPOLB, HS3ST3A1,
TBX21, KRT5, S100A4, MS4A7, SHBG, CD28, TM4SF4, GOLGA3, IL22, KDM7A, KDF1, NR6A1, IL33, RAI2, SCARA5, DENND6A, SCNN1A, MAGT1, PLPPR4, ACTC1, SPIB, C3AR1, DEPDC1, WIF1, APOC2,
COX16, TDG, GPR35, HAS3, CCT6B, LRRK2, CCDC175, CHODL, TSGA13, EPYC, ADAM5, GATM, ACTR6, NECAB3, IER3, DLX4, DRC2, RPS6, CASP8, RAB32, TMEM100, MYO15B, TRIM46, CEP290, SRRM4,
PHKG1, PLA2G4F, ANKRD61, SUOX, IL3, SPRR2D, TCHH, CFH, CASP4, USP53, POLR3GL, GNB4, LRRC58, HSPA1A, EPM2AIP1, MEOX2, FUT2, CTSS, ANKRD27, MAP3K2, CLTRN, CSF3, SRPX, ADM, CPA5,
MYH6, TRAT1, MYOT, ANGPT4, ALK, OVOL2, DNAJB8, HELLS, TMEM171, CARNS1, ART3, DDX21, TEAD4, LTC4S, ADI1, MYBL1, SP7, RASAL3, TUBD1, CCL3, SULT1C2, BHLHE40
